Gene set: LJP006 MCF10A 3H-PF-562271-0.37
Species: Homo sapiens
Database: Enrichr library LINCS L1000 Chem Pert
Set type: genes differentially expressed after treatment with a drug or compound
Resource: https://clue.io/

Up-regulated or higher (48):
KRT7, CRNN, NAMPT, SERPINB3, GATA3, PNMA2, HSPB8, SERPINB4, POSTN, RAB11FIP1, CFDP1, NUAK1, S100A7, IER5, KLF2, MUC5B, SERPINB2, UGCG, ENC1, PI3, SPRR3, RAB25, VCAN, FYN, MLPH,
SST, WSB2, KRT4, CHI3L2, DLK1, FOXJ3, CSTA, S100P, SLC2A3, COQ8A, SAT1, FXYD3, RGS4, GDF15, SNAP25, CCND2, ISYNA1, KDM5A, HAL, RASA4, RPS4Y1, TFPI2, FBLN1

Down-regulated or lower (39):
- PLAAT4 (phospholipase A and acyltransferase 4)
- PCK1 (phosphoenolpyruvate carboxykinase 1)
- CCN2 (cellular communication network factor 2)
- BIN1 (bridging integrator 1)
- SNX7 (sorting nexin 7)
- DKK3 (dickkopf Wnt signaling pathway inhibitor 3)
- DEPP1 (DEPP autophagy regulator 1)
- ZFP36L2 (ZFP36 like 2 zinc finger CCCH-type)
- ST6GAL1 (ST6 beta-galactoside alpha-2,6-sialyltransferase 1)
- SCGB1D2 (secretoglobin family 1D member 2)
- CXCL9 (C-X-C motif chemokine ligand 9)
- CD163 (CD163 molecule)
- SORL1 (sortilin related receptor 1)
- CFI (complement factor I)
- CRK (CRK proto-oncogene, adaptor protein)
- AUTS2 (activator of transcription and developmental regulator AUTS2)
- PCMTD2 (protein-L-isoaspartate (D-aspartate) O-methyltransferase domain containing 2)
- EIF5 (eukaryotic translation initiation factor 5)
- GBP1 (guanylate binding protein 1)
- XIST (X inactive specific transcript)
- LUM (lumican)
- IGHM (immunoglobulin heavy constant mu)
- FAM13A (family with sequence similarity 13 member A)
- QDPR (quinoid dihydropteridine reductase)
- CEP57 (centrosomal protein 57)
- DACH1 (dachshund family transcription factor 1)
- ADRB2 (adrenoceptor beta 2)
- PPP3CA (protein phosphatase 3 catalytic subunit alpha)
- C1QB (complement C1q B chain)
- PALLD (palladin, cytoskeletal associated protein)
- PLAAT3 (phospholipase A and acyltransferase 3)
- SEMA3C (semaphorin 3C)
- CASP10 (caspase 10)
- SERPINB1 (serpin family B member 1)
- SCGB2A2 (secretoglobin family 2A member 2)
- C1QA (complement C1q A chain)
- FOS (Fos proto-oncogene, AP-1 transcription factor subunit)
- APOD (apolipoprotein D)
- SPP1 (secreted phosphoprotein 1)
